# IRF9 OE HUMAN GSE50002 CREEDSID GENE 1659 DOWN

Organism: Homo sapiens
Source: ChEA3 benchmark signatures
Content: genes that go down after a single transcription factor is knocked out, knocked down or overexpressed (GEO study)

Genes (265):
ARHGAP29, TMPRSS11E, NADK2, PRXL2C, GTF2E2, CMBL, CDC14B, HMGN5, H1-10, CEP192, HOXB13, PDCD4, KIF20B, SPRED2, RPGRIP1L, NDRG2, RB1, STAG2, JARID2, ODF2L, NAPEPLD, H2BC1, ZFYVE9, DDT, PTGR1,
CCDC88A, KDM5B, SH3YL1, RAB2B, HIBCH, CDK19, MTERF2, CD52, RNF217, SNX1, IFT74, CARD6, PRKAR2B, MND1, MIR491, COL12A1, G2E3, SRR, PDE4A, PI4K2B, SLC1A4, ARL10, FBXL20, CAMKMT, CHIC1,
CD109, FADD, SNORD118, IFT80, BNIP3, CWF19L2, TMEM71, RMND5A, NCAPG, SFXN4, SNORD1B, SNORD35A, CDC25C, NEK1, FOLH1, CAVIN2, CIART, LRRC61, NKAP, NQO2, SNORA19, DGKA, AMOT, GPT2, KLF8,
MAPRE2, BCAT1, PDK1, DLGAP5, CENPC, SNORD87, LSM5, NMRK1, MIR19A, MIS18BP1, SNORA2B, KIFAP3, PFKP, BET1, PRKRIP1, ANP32E, THAP2, BRWD3, IFI27, CHRDL2, ACOT2, RPAP2, PITPNC1, SNORD58B, CARS1,
CEP78, CENPE, MOSPD1, ETV5, GHR, CROT, ERO1A, SPP1, FAM13A, SKA3, SNORA16A, SGO1, SNORD47, SLC68A1, LCE3A, TPK1, CNOT8, RLF, DEPDC1, ZBTB8B, LY96, WARS2, MGST2, AMN1, ZBED3,
MBLAC2, DHRS7, PRXL2A, PMP2, TSPAN1, DEPDC1B, PGAP1, CTH, KCNE3, SMTNL2, RAD51B, RNF125, BBS12, FOXN3, SP140, SOCS4, MGAT4A, CRADD, H2AC4, LRIG2, SNORD73B, ETV4, ACSL3, PCK2, CYP39A1,
C2CD5, DAPP1, ALDH1L2, RASSF6, MIR568, IFITM3, PJVK, SNORD68, CHEK2, GZF1, EID1, RFESD, ASB7, POF1B, PRKRA, HYLS1, ARHGAP18, RORC, SNORD33, LRRCC1, GLRX3, COX19, INTU, EID3, AP5M1,
OARD1, TUT4, LCORL, KGD4, VEGFA, ANXA9, PROSER3, SCCPDH, LYSMD3, SLC15A3, RTKN2, CCDC82, MICU3, PLOD2, SENP8, ABCC3, KIZ, SFMBT2, MSH2, AGL, MYBL1, FANCL, FABP4, MIR100, DSCC1,
SLC6A9, MIR186, CFAP69, RAB39B, TBC1D8B, MTBP, PTCD2, CDKN3, ESCO2, CLYBL, DYNC2LI1, RBM4, DNAJC22, PROM2, CEP72, RNY1, SPA17, IFNA13, IFT56, ACER3, SESN3, SNORD38A, SHOX2, ZFAND1, MIR466,
SCLT1, HELB, ARHGEF12, SELENBP1, CCDC15, IDI1, ALKBH8, CCNF, TSTD3P, FAM171B, RASA1, DNAL1, SENP7, RCOR2, ATG4C, INPP5J, SLC7A11, RABGAP1L, CCDC18, CPS1, SNORD53, BBS4, PIAS3, KDM7A, SELENOK,
CLCA1, MIR192, SNORA28, USP11, CEP70, MRPL47, GSTM5, B4GALT3, PDK3, KANSL1L, RBL2, SNORA2C, MAP3K1, RPGR, MYO6
